Organism: Homo sapiens
Source: Harmonizome dataset LINCS L1000 CMAP Chemical Perturbation Consensus Signatures
Set type: small molecule perturbation
Association: gene-small molecule associations by differential expression of gene following small molecule perturbation
Measurement: gene expression by L1000 assay

Increased expression (245):
PDE6A, NDUFA8, COX5B, PDPN, NDUFB6, SPINT3, NDUFB8, NAALADL1, UQCRQ, HLA-G, ZNF395, TAF13, SNAP29, PAX7, CAB39, CNIH4, TEX10, AGL, RPAIN, PSMA5, RAD51C, GCK, MFAP4, ERP44, UNC5B,
GUK1, SUPT4H1, MYCBP, MEP1A, SGPP1, NAALAD2, SLC6A15, PRDX2, ABT1, MRPS22, RAB5IF, PXMP2, MRPL22, PSMB9, DPM1, TPM3, CAMK1G, ACOT8, MYOT, UFD1, NDUFB4, SIGLEC7, GLT8D2, ITM2A, MYOM2,
CWF19L1, CYP2J2, COX7B, ABCD2, RPP14, MPC2, CLN5, SIVA1, TREX2, NEB, SOX15, IMPG2, SEC61B, TM6SF1, MAPKAPK5-AS1, PCDHA6, TTC1, SAR1B, F2RL3, CFAP20, CRHR2, MYOZ2, GS1-600G8.3, SLC26A3, ABCD3,
FH, CHMP5, CDC45, LY6H, ATP5PD, COA1, RDH5, MPHOSPH8, CENPQ, ELOC, PSMD5, ARPC3, GUCA1A, JAKMIP2, GRPEL1, ZNF207, PRIM1, GCM1, ECI2, ATP5F1E, MRPS15, AP3S1, CDC6, PXMP4, COX7A2,
ZNF385D, MYH7, NDUFB3, SLC6A4, CSRP3, STON1, PRIM2, ANKRD40CL, SCGB1D1, SDS, FCGR1A, ISCU, UQCRC2, SLC28A3, PARPBP, RPP40, SSR4, EXO1, MAB21L2, CLDND1, UQCR11, CALU, CRADD, ISOC2, OTUB2,
ATP5ME, CA3, NDUFAB1, MYCN, GDNF, CCR4, MUC2, CDSN, BRME1, TACO1, GPR22, SSR1, VAMP5, AOPEP, TP53TG1, GABRA2, NAT1, PDC, ATP5MC3, GRM3, SPRYD7, ACSL5, ZNF484, OR2W1, TEAD3,
ATP5F1C, S1PR5, PYGM, DNAJB5, GHITM, NCBP1, TMEM14A, OSTF1, VIP, CABP5, TNNI2, TDP2, PRPH2, MYCNOS, FABP6, ACTN2, NDUFA7, FXYD1, ZNF770, PKD2L2, CHRNB4, MBTD1, MAT2B, MRPL40, TNNC2,
GAD2, EML1, SPC25, TRPC5, CREG1, HILPDA, MC5R, SUV39H2, DSG1, PRR5L, HTR4, AMZ2, HOXC5, ORMDL2, ATOH1, ZNF652, GPC4, TH, ASNSD1, MYL11, GGCT, ATP5PO, FILIP1L, SPINK4, YIPF5,
EFCC1, MOG, KCNK13, CNPY2, MRPL41, COL19A1, TMEM144, MED31, COX6A1, SDF2, ZNF426, TIMM8B, TSLIG2, SDHD, UCHL3, OSER1, STK4, ABHD6, ARL3, SKIC8, PRRG3, FAM162A, TMEM14B, GNLY, TCF21,
DAD1, SDF2L1, SEPTIN4, IL37, COL9A3, COQ6, ALG5, DEF8, CD99, GPN3, MEG3, DUSP11, NXPH3, MAGOH, NKX3-2, PEX3, GTPBP10, PSTPIP1, SYNPO2L, VPS53

Decreased expression (223):
SQSTM1, PYGL, PKM, KRT15, RMND5B, RRAGD, CLIP2, CRTC3, NBPF10, NAV2, LMF1, BRD4, IKBKB, CASC3, LINC01963, SSRP1, CDS2, TSPYL5, UBP1, PMPCA, CXCL2, IQCE, DENND2B, SLC37A1, DENND4B,
FARP1, TRAF3, CAPN1, USP22, FOSL2, LRRC8B, YARS1, TADA3, MALT1, RUBCN, OXSR1, SF3A2, HNRNPUL1, TNF, MUC1, LRRC8D, SUGP2, TPP1, SETD5, CSPP1, FTH1, TOP2B, OBSL1, SLC67A1, ILF3,
TBC1D5, TP53BP1, MET, PLPP2, SF3B2, PPFIBP2, TNFAIP8, CSNK2A1, GLI3, TRIP6, KRT14, ARHGAP1, INSR, DALRD3, CHST3, CYFIP1, ERMP1, PATZ1, LAMP3, POFUT2, LRRK1, TBC1D16, TTLL1, PHLPP1, KATNIP,
JADE1, KCTD7, CELSR2, IL12RB2, DYRK1A, TTC19, CCDC81, PRKCSH, SYT17, SEC16A, CRTAP, USP20, UCP2, PKD2, ENTREP1, SMARCD1, EIF3F, SKIC2, ZBTB40, LY75, POU6F1, PLOD3, LRRC47, AP1M2, SLC38A10,
MAP3K5, MEPCE, ZHX2, AGFG1, SLAMF1, SETD1A, SAV1, MAGI2, TBC1D10B, GP1BA, CAMSAP1, MAPK1IP1L, TFE3, DEAF1, PIK3CB, PODXL, BBS1, USP47, SOS2, PRKX, HEG1, TBC1D13, DZANK1, FAM184A, TNFRSF14,
AEN, ZBTB22, RUNX1, LTA, GPR107, PFN2, GSPT2, FBXO7, CELF1, MAN2C1, GORASP1, ZNF282, SPTBN2, ARID1A, PKN1, CPSF4, NFATC1, PTPN6, BBC3, CLCNKB, SOX13, SPHK2, PFKFB3, TYK2, ABCA3,
OXCT1, DNAJB2, ARHGAP45, POLDIP3, WDFY3, CDK16, RRM1, RNMT, RHOG, PARD3, NUP62, DCPS, CNKSR1, IQCC, NACC2, FAT1, PELP1, TRAPPC12, ARIH1, DDX54, CCNI, RNF220, IER3, SORBS2, MAML1,
PSME3, MLPH, NF1, USP21, METTL25B, YLPM1, ALOX5AP, SLC12A8, TTC9, DGKI, LCN2, PHACTR1, GGA2, ABCB6, POMZP3, UBE2Z, SNX13, VAV1, PIK3CD, ENO1, GATAD1, ATXN10, LMNA, KDM5C, SATB1,
RPH3AL, NUDT4, KHNYN, TMCO6, UST, FBRS, ORAI3, VPS51, CCPG1, FIBP, RNF19B, EHD1, TAF6, SOX10, SIM1, SMURF1, GALC, SAFB, SLC39A8, EHD3, ARPC4, DUSP5, CDC42BPB

Gene list: BRD-K55147629
